Organism: Homo sapiens
Source: Harmonizome dataset LINCS L1000 CMAP CRISPR Knockout Consensus Signatures
Set type: gene perturbation
Association: gene-gene associations by differential expression of gene A following perturbation of gene B
Measurement: gene expression by L1000 assay

Increased expression (250):
KDM5D, RPS4Y1, EIF1AY, RNF167, CST3, OLFM1, PCP4, FASN, DEGS1, BCHE, DCXR, ZFP36L1, NMU, C4BPA, TMT1A, CLU, CPS1, ZBTB18, RAPSN, TMSB15A, SORD, GSTT1, ACP3, PPP1R3C, DDX3Y,
APMAP, P4HB, ALOX5, GANAB, TBC1D9, MAOA, CPVL, WFDC2, HOMER2, RXRA, COPS7A, H1-0, AKR1B1, APLP2, OGFOD3, INPP5A, TBL1X, KANK2, CTSH, EPAS1, ABCB6, PRDX2, IGFBP2, CCDC47, TGM2,
NHS, OLFM4, ESR1, SERPIND1, PGC, CHKB, PRKAR1A, PRKCB, KLK2, ALDH2, CNPY3, LYZ, IMPA2, FLOT2, HELLS, HBB, FAM149A, TIMELESS, IGF1, SMARCD2, LBR, SSBP2, ADI1, FCER1A, PBX1,
RERE, COL18A1, TACSTD2, MAZ, GATA2, HP, LTBP2, ICMT, SLCO1B3, ZCCHC24, LPCAT1, SERPINF2, SLC24A3, CYP2A6, CYP4B1, ACAD8, KLK3, ANGEL2, HDAC6, CHRDL1, FADS1, GNAO1, CYP2B6, CNNM3, BAD,
SRPRA, VKORC1, EPHB2, SLC27A5, METRN, TFPI, EPHX1, SLC2A4RG, KAZN, GPSM2, MYCL, TGFBI, FBXO5, CRLF1, SLC37A4, SLC25A11, HSD11B1, CRYM, NUCKS1, VWA1, B3GNT1, USP9Y, AQP1, ELOVL6, RPS6KA2,
HYOU1, NAGA, SFTPA2, COL6A2, TARDBP, RDH11, RAD23B, MYO5C, NUMA1, CD302, POLR2L, GLB1L2, ITIH3, CSGALNACT1, RTN1, AKR7A2, PLAAT1, TRMT5, NKX3-1, FKBP1B, CYP2E1, KIF20A, FOXM1, NIPSNAP2, HAL,
ASGR1, SEMA4C, NLGN4X, AQP9, SPC25, ASRGL1, SFTPC, SYBU, HADHA, SCNN1A, MLF2, LIG1, ERBB3, ALDH4A1, TTTY15, CLSTN1, IDH2, ALDH1A3, TPSAB1, HLA-DPA1, AKT1, COQ2, PER3, DHCR24, DVL1,
PTPN13, ALCAM, DCLK1, MCM5, APOC2, SLC19A1, HSD17B4, GNG10, ST6GAL1, CTDNEP1, PHB2, THYN1, PDE2A, OTUD3, ARHGAP29, DPT, PIMREG, SCARA3, COL4A3, SMARCA1, STEAP3, NDRG3, UCP2, TNS1, ANXA6,
FGG, IGFBP1, MPZL2, RNF130, LMNB1, ENO2, HPN, FOXA1, DPYD, DCAF11, THAP7, CMTM6, SUOX, CCNF, PSRC1, MGP, HGSNAT, POLD2, SLC3A1, PCCB, IPO9, RPA1, SCAND1, PIN1, CD99,
ACADVL, WNT5A, ARID1A, GPD1L, TRIM28, KHK, CHD8, NUSAP1, CCR2, CCL19, EIF2AK2, CHN2, GATM, ADGRA3, NFE2L2, H1-10, KCND3, HAMP, CYP4F3, TM7SF2, CPNE1, RAB13, COL1A2, NRGN, CYFIP2

Decreased expression (249):
HSPA1A, ADM, CHP1, ATF3, ABLIM1, XIC, ISG20, IFI27, KRT14, INHBA, MAP7, THBS1, CXCL8, FABP5, DSP, NRCAM, TM4SF1, CLIC5, HTRA1, PI3, RSAD2, S100P, CCN2, IFIT3, IFIT1,
KLF4, EGR1, CRYAB, KLF6, AOC1, GADD45A, MAFF, POSTN, TFRC, LGALS4, GCNT3, CA2, S100A8, FABP4, MARCKS, IFI6, LXN, ANXA1, CTSD, CEACAM5, HSP90AA1, KLK10, F2RL1, GPRC5A, COG7,
PMAIP1, ISG15, SERPINB1, EMP1, ANGPT1, DNAJB2, BAMBI, CD69, GATA6, ASS1, NEDD9, SPRR3, OPTN, COL11A1, FXYD3, CARMIL1, SNAI2, S100A10, SFRP4, MX1, HMGCS2, CEACAM1, S100A9, CHGB, SLC2A5,
KRT5, KRT16, IFI44L, RRAGD, HSPA2, KLF9, MAGEA3, KRT20, MIR22HG, SAT1, RFTN1, H2AC6, CCNA2, TPD52, PTGER4, ABHD4, TSPAN8, SPRR1A, LRRN3, RELB, SPRR1B, TAGLN, FGF9, IL32, RGCC,
ID3, CD59, RGS4, TRIM29, TNNC1, MAP1LC3B, HTR2B, RTCA, ETHE1, FNDC3B, SSR3, FN1, RALA, CLTB, ACTA2, PARP12, EGR2, CLCA4, GPX2, RBM34, CEACAM7, PITX3, IER5, IKBKE, GPA33,
DDIT3, JUNB, LGALS13, KLF5, DSG3, TIMM22, SERPINB5, AKR1B10, MFAP5, RIPK2, KRT17, EIF2S3, RGS1, TUBB2A, COL10A1, FGFBP1, GOLT1B, TOX, MVP, SWAP70, BEX4, S100A7, IMPA1, CEMIP, TIPARP,
PALLD, PERP, CDH17, ZG16, CEACAM6, SIK1, XAF1, HEPH, INPP4B, TIMP3, IRF1, CMAHP, OASL, COL5A2, LMCD1, MMP1, THBS2, SLC38A1, NPR3, RAB1A, TUBB2B, SGCE, HOPX, SAMD9, MS4A12,
SERPINB2, PAPSS2, UPP1, GJA1, FGF1, SLC12A2, DYNLL1, SMC1A, TTN, RTN2, COG5, IRF6, PTPN7, ECM1, TRIM16, SEPTIN11, TNIP1, MYO1B, GUCA2A, TNFSF4, MMP11, PLAU, BCL2A1, MLLT3, PCK1,
ATP6V1C1, AREG, MUC13, EDN1, BMP2, TUFT1, SLN, RASGRP3, PKP2, FAR2, RHOBTB3, SPINK2, CEBPG, BTG1, CA4, KRT6A, MCL1, S100A14, GABRP, HBEGF, EPS8L2, PIM1, UBE2L6, ZNF706, PTP4A1,
RGS13, KLHL24, ARL14, CXCL10, H1-2, LRRC8D, CST1, EVI2A, TMEM140, ANK2, NMD3, H2BC5, CNTN1, IFRD1, RCAN1, DEPP1, RAI14, GBP2, CASP7, BEX3, RND3, HSD11B2, RHOF, CXCL5

Gene list: AP3B1
adaptor-related protein complex 3, beta 1 subunit. This gene encodes a protein that may play a role in organelle biogenesis associated with melanosomes, platelet dense granules, and lysosomes. The encoded protein is part of the heterotetrameric AP-3 protein complex which interacts with the scaffolding protein clathrin. Mutations in this gene are associated with Hermansky-Pudlak syndrome type 2. Two transcript variants encoding different isoforms have been found for this gene. [provided by RefSeq, Nov 2012] (NCBI Entrez Gene Database, 8546)
Link: https://ncbi.nlm.nih.gov/gene/8546
